# CPC005 A375 6H-dihydroergocristine-10.0

Organism: Homo sapiens
Source: Enrichr library LINCS L1000 Chem Pert
Set type: genes differentially expressed after treatment with a drug or compound
Resource: https://clue.io/

Up-regulated or higher (76):
POLR2I, ULK2, MPZL1, MLEC, DOCK9, ADAM28, AOX1, CALY, ARHGAP12, ZNF335, IGF1R, NR0B1, PATJ, PIP4K2C, CALHM2, EFNB2, HIC2, TCEAL4, PSMF1, PSMB5, KRT6A, IGFALS, KATNA1, FSD1, IFT22,
PRKCI, CMPK1, DUSP6, KCNJ12, CSK, NR0B2, PSMD10, LRFN4, PGAM1, RPS6KB1, ATP6V1E1, CCDC86, MTHFR, DDX19A, MTMR7, ADGRG1, ARID4B, BET1, NEUROG3, NOTCH1, NCK1, LDLRAP1, ITGA4, BDH2, ADD3,
FBXO24, IGHM, RNMT, ZNF821, PHKA1, ANGEL2, UBR7, INTS9, EXT1, CPOX, PLIN3, MTCL1, YME1L1, PRPF4, HSPB3, DKFZP434A062, OAT, CERK, NCR1, TBC1D1, TAFAZZIN, CCL2, ATP2A3, ANGPT2, CHAC1,
DBH

Down-regulated or lower (46):
ACOX1 ADGRB1 ADRB3 APOOL ARIH1 ARTN ATP6V0A2 ATXN2L B4GALNT1 BAHD1 BMP3 BTG3 CAPRIN1 CAPRIN2 CDC14A CHI3L1 CHKA CIB2 CNTLN COPZ2 CRHR1 DNAJC6 DYNC2LI1 EBF2 GFPT1
GLP2R GNA15 GP9 GTF2I GYPA H2AX HNRNPH2 HSPA13 IGFBP1 IGFBP2 IKBKE LOC644450 NOP14-AS1 NRF1 NRSN2 NRTN PDIA6 PGRMC1 PTGDR SMYD3 ZSCAN12
